Organism: Mus musculus
Source: Enrichr library Gene Perturbations from GEO
Set type: genes differentially expressed after knockdown, knockout, mutation or overexpression of the named gene
Resource: http://www.ncbi.nlm.nih.gov/geo/

Up-regulated or higher (268):
Paip2, Cstdc4, Ugcg, Atp6v1b2, Ier3, Elovl4, Lgals7, Tmem200b, Fam13a, Defb1, Csta3, Asprv1, Cpm, Sdcbp2, Lce1d, Chchd10, Pabpc1, Nccrp1, Rps12-ps24, Sgpp1, Serpina3n, Sprr2i, Ppa1, mt-Cytb, Slc2a1,
Cdh1, Csnk2a2, Wbp1l, mt-Atp6, Gcat, Pla2g4f, Pf4, Acss1, Pls3, Eci1, Sprr2e, Klk8, Dcun1d5, Gm6548, Ppl, Col1a2, Aldh6a1, Ndufb5, Ddx3x, Gm4832, Ide, Ftl1, Rab5c, Klk5, Slc38a2,
Lce6a, Cdsn, BC100530, Ndufa1, Rps3a1, Rab25, Lce1c, Esrp1, Cox5a, H3f5, Tmem79, Fgfbp1, Slirp, Atp6v1a, Flg, Calm4, Msmo1, Csta1, Psapl1, Lce1i, Rps14, Gjb6, Idh2, Klk6, Sprr2f,
Casp14, Glrx, Atp1b3, Sem1, Plk3, mt-Nd1, Krt6b, Rn18s, Cox8b, Gm10029, Lce1f, Col3a1, Map2k4, S100a8, Stfa2, Sif1, Trex2, Crct1, Sprr1a, Acly, Ifi27l2a, Rnu6, Ldha, Tlcd3a, Neu2,
Ces1d, Il36rn, Gsdma, Pdk4, Retreg1, Psat1, Lce3f, Klf9, Dynlt3, Lgals3, Sprr2d, Ivl, Epgn, Rpl10a, Etfa, Chchd7, Krtdap, Rpl39, Prelid3b, Odc1, Dynll1, Serpinb2, Lce1l, Ech1, Iffo2,
mt-Co2, Sprr2h, Cidea, Tsc22d2, Tgm1, Lrp10, Depp1, Gjb2, BC117090, Gpi1, Stfa3, Acp7, Gm94, Thap4, Sod2, Ifi27, Eef1b2, Hspe1, Fam162a, Ephx3, Blmh, Zfp36, Csta2, Gsta1, Serpinb3a,
Slc10a6, Loricrin, Mrpl20, Bicd2, Atp5f1a, Coxfa4, Dmkn, Cox6c, Ly6g6c, Cox7a1, H1f2, Spink5, Sprr2g, Tacstd2, Gltp, Prdx5, Serpinb11, Gadd45g, Dstn, H2bc4, Sdr39u1, Yod1, Arln, Acer2, Spcs1,
Stfa1, Cct8, Lce3b, Rab38, Btc, Kprp, Arpc2, Atp5mc3, Endou, Teddm3, Mt1, Anxa1, Hprt1, Cnfn, Lce1g, Xist, Nme1, Lypd3, Krt16, Dazap2, Gja1, Rptn, Defb14, Niban2, Ywhaz,
Irgm1, S100a9, Hsd17b7, Dusp1, Fabp5, Slpi, Serpinb3b, Pim3, Hopx, Phactr4, Eif1, Errfi1, Trp53inp1, Tdh, Lypd5, Lce1b, Tubb6, Psma2, mt-Nd4, Ly6d, Sgk1, Ca13, Aqp3, Slc25a5, Sptssa,
Zfp750, Degs1, Lce1a1, Il33, S100a10, Bzw1, Ppif, Vcl, Cysrt1, Cstb, Ghitm, Vapa, Anxa2, Tubb4b, Urah, Ubxn1, Cebpb, Sprr1b, Sec61g, Tmem109, Phf10, Cmas, Hnrnpab, Gsto1, Tmed10-ps,
Psmd14, Mdh2, Hacd3, Ucp1, Spink7, Serpinb6c, Ubl3, Lce3c, Krt17, Rpl32, Lce3e, Prr9, Acadvl, Klk7, Egr1, Hadhb, Ctsb, Pof1b

Down-regulated or lower (332):
2210419D22Rik, 2810025M15Rik, Acta1, Actb, Actc1, Actn2, Adipoq, Agrn, Akr1a1, Aldh2, Aldoa, Alyref, Anxa5, Apoe, Aprt, Arl6ip1, Armcx2, Atp1b4, Atp2a1, Atp5f1c, Atp5if1, Atp5mf, Bag1, Bag6, Bex3,
Bgn, Btf3, C1qb, Ca3, Calm3, Calu, Capn6, Capns1, Cav1, Cavin3, Ccnd1, Cct6a, Cd248, Cd63, Cd81, Cdkn1c, Cdo1, Cenpa, Cfd, Ckm, Cldn5, Cma1, Cma2, Col15a1, Col16a1,
Col17a1, Col1a1, Col4a1, Col4a2, Col5a1, Col6a1, Col6a2, Cox14, Cox6a2, Cpa3, Cpe, Crtap, Csrp2, Csrp3, Cst3, Ctdsp2, Ctnna1, Cxcl14, D8Ertd738e, Dcn, Ddx17, Ddx39b, Des, Dlk1, Eef1a1,
Eef1g, Efs, Eif3f, Eif3i, Eln, Emp1, Emp3, Eno3, Erdr1x, Ergic3, Evpl, F13a1, Fcer1g, Fcgrt, Fhl1, Fkbp1a, Fkbp8, Fkbp9, Flnc, Fnta, Fstl1, Fth1, Gabarap, Gapdh, Gas6,
Gm10052, Gm12816, Gm6988, Gnai2, Gnb2, Gpc1, Gpc3, Grb10, Gstm2, Gstz1, H19, H2ac10, H2ac13, H2ac20, H2ac22, H2ac7, H2az1, Hba-a1, Hbb-bt, Hgsnat, Hibadh, Hint1, HIST1H2AP, Hnrnpc, Hnrnpl,
Hsp90ab1, Hspa8, Hspb6, Hspg2, Idh1, Ifitm2, Igf2, Igfbp4, Igfbp5, Il11ra1, Impdh2, Itm2a, Jpt1, Klhdc2, Krt1, Krt10, Krt14, Krt15, Krt27, Krt5, Krt71, Krt73, Krt79, Krtcap2, Lamb3,
Lamc1, Lamp1, Lamtor4, Laptm5, Lce1m, Ldb1, Lgals1, Lgmn, Lhfpl2, Lmna, Lox, Loxl1, Lpl, Lrig1, Lrrc15, Lum, Lxn, Ly6a, Maged1, Maged2, Mapre1, Marcks, Mbnl2, Mcpt4, Mcrip1,
Mfap2, Mfap4, Mfap5, Mfge8, Mmp14, Mmp2, Mmp23, Morf4l1, Morf4l2, Mrc1, Mrpl23, Psap, Mtch1, Myadm, Myh8, Myl1, Myl4, Myl6, Mylpf, Ndn, Ndufa2, Nedd8, Nme2, Nrdc, Nrep, Nsa2,
Oat, Osbpl9, Osr2, Park7, Pcbp1, Pcbp2, Pcolce, Pdgfa, Pdha1, Pdlim3, Pfdn5, Pfn1, Pgam2, Pgm2, Pkia, Plpp3, Ppia, Ppib, Ppic, Ppp1ca, Ppp2ca, Ppp3cb, Prdx4, Prelp, Prkaca,
Prkacb, Prpf19, Psmb4, Ptn, Pttg1ip, Puf60, Pvalb, Pwwp3a, Rap1b, Rnase4, Rnaset2b, Rpl12, Rpl18, Rpl19, Rpl22, Rpl28, Rpl29, Rpl31, Rpl34, Rpl35, Rpl36a, Rpl37, Rpl41, Rpl9, Rplp1,
Rplp2, Rps10, Rps11, Rps12, Rps15, Rps16, Rps19, Rps2, Rps26, Rps27l, Rps29, Rps3, Rps4x, Rps5, Rps6, Rps8, Rps9, Rtl8a, Ryk, Scara3, Scarf2, Scd1, Selenow, Septin11, Septin2,
Serf2, Serpinf1, Serpinh1, Sf3b2, Siva1, Skint9, Sln, Smarcd2, Snx17, Sparc, Spop, Srsf1, Ssr2, Stx5a, Sumo2, Tagln2, Tbca, Tceal8, Tceal9, Tecr, Thbs2, Thy1, Timp2, Tmem184b, Tmsb10,
Tmsb4x, Tnnc2, Tnni2, Tnnt1, Tnnt3, Tpm2, Tpsb2, Tpst1, Trf, Trim28, Tsen34, Ttc3, Tuba1b, Tubb5, Txndc5, Txnip, Ubb, Ubb-ps, Ubg, Uba52, Uqcrc1, Use1, Vat1, Vcp, Vdac1, Vim,
Vkorc1, Vps28, Ybx1, Zfyve21, Zyx

Gene set: Krt1 KO mouse GSE32951 sample 2776
Study: GSE32951
